3d DNP
Rattus norvegicus, Enrichr library TG GATES 2020

Set type: genes differentially expressed in rat or human cells and tissues after a compound
Resource: https://toxico.nibiohn.go.jp/english/

Genes (22):
- Abca8 (ATP binding cassette subfamily A member 8)
- Abcg2 (ATP binding cassette subfamily G member 2)
- Adgrv1 (adhesion G protein-coupled receptor V1)
- Arl16 (ARF like GTPase 16)
- Asah2 (N-acylsphingosine amidohydrolase 2)
- Bcl2l1 (Bcl2-like 1)
- Chtf8 (chromosome transmission fidelity factor 8)
- Dmxl1 (Dmx-like 1)
- Gpx2 (glutathione peroxidase 2)
- Maf1 (MAF1 negative regulator of RNA polymerase III)
- Nr1i3 (nuclear receptor subfamily 1, group I, member 3)
- Nudt18 (nudix hydrolase 18)
- Pla2g2a (phospholipase A2 group IIA)
- Plekhh1 (pleckstrin homology, MyTH4 and FERM domain containing H1)
- Pts (6-pyruvoyl-tetrahydropterin synthase)
- Rt1-ec2 (RT1 class Ib, locus EC2)
- Sectm1b (secreted and transmembrane 1B)
- Spink1 (serine peptidase inhibitor, Kazal type 1)
- Tcf7l1 (transcription factor 7 like 1)
- Tstd1 (thiosulfate sulfurtransferase like domain containing 1)
- Ugt2b (UDP glycosyltransferase 2 family, polypeptide B)
- Washc4 (WASH complex subunit 4)
